SCARA3
Homo sapiens, Harmonizome dataset CM4AI KOLF21J CRISPRi Gene Perturbation Atlas

scavenger receptor class A, member 3. This gene encodes a macrophage scavenger receptor-like protein. This protein has been shown to deplete reactive oxygen species, and thus play an important role in protecting cells from oxidative stress. The expression of this gene is induced by oxidative stress. Alternatively spliced transcript variants encoding distinct isoforms have been described. [provided by RefSeq, Jul 2008] (NCBI Entrez Gene Database, 51435)

Set type: gene perturbation
Association: gene-gene perturbation associations by differential expression of gene A following perturbation of gene B
Measurement: gene expression by RNA-seq

Increased expression (207):
TEX35, GPR12, PRB2, OR6B1, ABCC11, ICAM2, PRDM16, SCRT1, SPNS2, NXNL1, PKD1L1, POTEI, TMPPE, DHRS9, HHEX, GOLGA8H, SLC10A4, CELA2A, IL5RA, LRRC53, OR2AG2, TM4SF20, PDYN, HEATR9, GNLY,
GRP, IGFL3, DUXB, VTN, SELPLG, AGTR1, PDE7B, S100A9, MUC20, NAA11, IL17RD, BMP5, CYP27B1, KLLN, C2orf78, LRRIQ4, PRSS36, PAX3, FOLR3, LRG1, TLX2, FLI1, MYOM3, GNAT3, TDRD9,
NMUR2, FAM187B, LOC124900192, PLAAT4, SPATS1, LTB4R2, ZG16, TCERG1L, ASB11, TAF9B, TBC1D3B, MINAR2, CCDC163, FLACC1, LOC107986837, WASL-DT, NOTCH2NLB, LHFPL7, CFAP107, SOFU1, VXN, CCDC190, CYP2C9, TMPRSS6, TNFRSF14,
PRB4, ACTL10, LBHD1, CES3, WEE2, SLCO1B3, TPBGL, AMHR2, SLC9A2, CFAP45, ASB5, CLEC6A, OSTN, SDR16C5, LAMTOR4, HNF1B, LTF, S100G, XPNPEP2, CIZ1, FEV, CPO, MORC1, CCDC154, LRRC43,
ZNF132, NOG, THTPA, BTNL3, CYBB, OR1B1, RTN4RL1, TRPM5, SLITRK1, C5AR2, ALOX5AP, MAPK11, OR13A1, PRSS51, SALL4, CDHR5, TRADD, CATIP, TEX12, KLK3, SULT1E1, NR5A1, PRTN3, LGALS14, SYT5,
TEKT1, TEKT5, NPFFR1, SERINC4, CPA2, ALDH3B2, FOXS1, DRD2, FOXE1, SHISA8, GOLGA8J, ZPLD1, PADI6, STAP1, LHX1, CD3D, NRSN1, IL37, NLRP9, DNAH8, SPDEF, HEPN1, TMEM156, TWIST1, PSMA8,
CDH17, ABCD2, MAGEA10, LOXL4, TMEM45B, ASCL5, SMIM8, TMEM74B, RGPD1, EDC4, SCUBE3, GTF2H1, PER2, ANXA8, CFAP58, OSCP1, KCTD12, TSEN15, INHBC, ZCWPW2, LANCL3, SLC22A6, GATD3, VRK2, EHBP1L1,
RETREG3, CATSPERT, PLP1, TULP1, CTPS1, EPB41L4B, DCLK1, PORCN, BCR, ABCA5, RTL4, XPO5, DMXL2, B3GNT7, TRMT6, MTFR1, FOXN2, CACNG6, ATXN1, TMEM222, PAN3, DACH1, SLC9D1, SLC25A42, LSM7,
HDAC11, PABPC1L2A, GNPDA1, MLYCD, DNALI1, RP9, UBE2G1

Decreased expression (127):
ONECUT2 LHX8 CCDC68 SPTLC3 CNTNAP1 SLC16A6 UBP1 DSTYK LAGE3 ALOX15 NPIPB2 KNOP1 ZNF491 SLC9A5 OVCH2 RPSA EAF1 ALDH3A2 GDF3 CLEC4A MGAM GPRC5C RAB5C DSCC1 TKFC
OTUB2 NPM1 FRMD3 CCN2 GATA4 SLC22A14 IMPG1 RASD1 LRRC56 MRPL23 SYNDIG1 IZUMO1 PCDHB13 SMOC2 C19orf67 TMEM171 CCK EPHX4 FETUB PABPC1L2B OR7C1 ASPG HTR6 SH3TC2 C9orf85
NLRP1 CEND1 PAG1 LOC112694756 TMEM272 HTR1A PSKH2 H2BC8 FSHR SMIM17 FCRLB HSPD1 BCL2L10 HMGB4 GPR150 KCNA7 ESPNL SIAH3 TMEM88 DNAJB7 MEIOB TMEM215 SLC1A1 TRPC7 KLB
BCAS1 TRMT10B KBTBD11 ZNF419 KPNA2 TUBB2B CYP7B1 TP73 NCSTN DKC1 TTC9 VAMP3 CLTA LRP10 HPF1 NOP16 ABCA7 PGRMC1 FUZ RIMS4 NOL8 DYRK2 SIRT2 RPL3 ANKRD26
SLC1A2 SULT2B1 UXS1 RAB14 ATG4B BKGD RPP38 RPRM LY6E C2CD5 FAM53C CLDND1 NDUFA11 PEX10 LPL GLRX2 GPR141 RFX1 PER1 RACGAP1 SNX2 SMYD5 RPL17 HYKK DTWD1
UQCRC2 USP53
